LJP005 MCF10A 24H-erlotinib-3.33
Homo sapiens, Enrichr library LINCS L1000 Chem Pert

Set type: genes differentially expressed after treatment with a drug or compound
Resource: https://clue.io/

Up-regulated or higher (144):
- ABHD4 (abhydrolase domain containing 4, N-acyl phospholipase B)
- ACKR3 (atypical chemokine receptor 3)
- AKR1C2 (aldo-keto reductase family 1 member C2)
- ANXA4 (annexin A4)
- AOPEP (aminopeptidase O (putative))
- APOD (apolipoprotein D)
- ARL6IP5 (ARF like GTPase 6 interacting protein 5)
- ATF3 (activating transcription factor 3)
- AUTS2 (activator of transcription and developmental regulator AUTS2)
- BCL6 (BCL6 transcription repressor)
- BTG1 (BTG anti-proliferation factor 1)
- C3 (complement C3)
- CA12 (carbonic anhydrase 12)
- CAPN1 (calpain 1)
- CARMIL1 (capping protein regulator and myosin 1 linker 1)
- CBLB (Cbl proto-oncogene B)
- CES1 (carboxylesterase 1)
- CFB (complement factor B)
- CFD (complement factor D)
- CFLAR (CASP8 and FADD like apoptosis regulator)
- CHD3 (chromodomain helicase DNA binding protein 3)
- CLDN7 (claudin 7)
- CLU (clusterin)
- COL1A1 (collagen type I alpha 1 chain)
- COL3A1 (collagen type III alpha 1 chain)
- CP (ceruloplasmin)
- CTSD (cathepsin D)
- CXCL13 (C-X-C motif chemokine ligand 13)
- CYP2B7P (cytochrome P450 family 2 subfamily B member 7, pseudogene)
- CYP4B1 (cytochrome P450 family 4 subfamily B member 1)
- DCN (decorin)
- DDR1 (discoidin domain receptor tyrosine kinase 1)
- DEFB1 (defensin beta 1)
- EFNA1 (ephrin A1)
- EGFL6 (EGF like domain multiple 6)
- ELF3 (E74 like ETS transcription factor 3)
- EPHX1 (epoxide hydrolase 1)
- EPS8L2 (EPS8 signaling adaptor L2)
- FBLN1 (fibulin 1)
- FOXO3 (forkhead box O3)
- FTH1 (ferritin heavy chain 1)
- FXYD3 (FXYD domain containing ion transport regulator 3)
- GAA (alpha glucosidase)
- GATA3 (GATA binding protein 3)
- GLUL (glutamate-ammonia ligase)
- GM2A (ganglioside GM2 activator)
- GOLGA8A (golgin A8 family member A)
- GPNMB (glycoprotein nmb)
- GPX2 (glutathione peroxidase 2)
- GRN (granulin precursor)
- GSN (gelsolin)
- GUSBP3 (GUSB pseudogene 3)
- H2AC6 (H2A clustered histone 6)
- H2BC12 (H2B clustered histone 12)
- H2BC5 (H2B clustered histone 5)
- HCAR3 (hydroxycarboxylic acid receptor 3)
- HPGD (15-hydroxyprostaglandin dehydrogenase)
- HSPB8 (heat shock protein family B (small) member 8)
- IFI27 (interferon alpha inducible protein 27)
- IFI6 (interferon alpha inducible protein 6)
- IFITM1 (interferon induced transmembrane protein 1)
- IGBP1 (immunoglobulin binding protein 1)
- IRF6 (interferon regulatory factor 6)
- ISG15 (ISG15 ubiquitin like modifier)
- ITGAV (integrin subunit alpha V)
- JUND (JunD proto-oncogene, AP-1 transcription factor subunit)
- KRT13 (keratin 13)
- KRT15 (keratin 15)
- KRT19 (keratin 19)
- KRT4 (keratin 4)
- KYNU (kynureninase)
- LAMP2 (lysosome associated membrane protein 2)
- LCN2 (lipocalin 2)
- LTBP1 (latent transforming growth factor beta binding protein 1)
- MAOA (monoamine oxidase A)
- MARCHF2 (membrane associated ring-CH-type finger 2)
- MEIS1 (Meis homeobox 1)
- METRN (meteorin, glial cell differentiation regulator)
- MME (membrane metalloendopeptidase)
- MMP1 (matrix metallopeptidase 1)
- MUC1 (mucin 1, cell surface associated)
- MXRA5 (matrix remodeling associated 5)
- NEBL (nebulette)
- NUPR1 (nuclear protein 1, transcriptional regulator)
- ORAI3 (ORAI calcium release-activated calcium modulator 3)
- P4HTM (prolyl 4-hydroxylase, transmembrane)
- PDCD4 (programmed cell death 4)
- PDLIM1 (PDZ and LIM domain 1)
- PDZK1IP1 (PDZK1 interacting protein 1)
- PLAAT4 (phospholipase A and acyltransferase 4)
- PPL (periplakin)
- PRAF2 (PRA1 domain family member 2)
- PRSS8 (serine protease 8)
- PSAP (prosaposin)
- PYCARD (PYD and CARD domain containing)
- RAB25 (RAB25, member RAS oncogene family)
- RARRES1 (retinoic acid receptor responder 1)
- RASSF2 (Ras association domain family member 2)
- RETREG1 (reticulophagy regulator 1)
- RIPOR2 (RHO family interacting cell polarization regulator 2)
- RPL31 (ribosomal protein L31)
- S100A4 (S100 calcium binding protein A4)
- S100A9 (S100 calcium binding protein A9)
- SAT1 (spermidine/spermine N1-acetyltransferase 1)
- SCGB1A1 (secretoglobin family 1A member 1)
- SCNN1A (sodium channel epithelial 1 subunit alpha)
- SCPEP1 (serine carboxypeptidase 1)
- SELENBP1 (selenium binding protein 1)
- SELENOP (selenoprotein P)
- SERPINB13 (serpin family B member 13)
- SERPINF1 (serpin family F member 1)
- SH3YL1 (SH3 and SYLF domain containing 1)
- SLC1A1 (solute carrier family 1 member 1)
- SLC67A1 (solute carrier family 67 member 1)
- SLC7A7 (solute carrier family 7 member 7)
- SOD2 (superoxide dismutase 2)
- SPATA20 (spermatogenesis associated 20)
- SPINT1 (serine peptidase inhibitor, Kunitz type 1)
- SPTSSA (serine palmitoyltransferase small subunit A)
- STC1 (stanniocalcin 1)
- STK26 (serine/threonine kinase 26)
- STK38L (serine/threonine kinase 38 like)
- STOM (stomatin)
- STS (steroid sulfatase)
- SULF1 (sulfatase 1)
- SULT1A1 (sulfotransferase family 1A member 1)
- SYBU (syntabulin)
- SYNE2 (spectrin repeat containing nuclear envelope protein 2)
- TENT5A (terminal nucleotidyltransferase 5A)
- TMT1A (thiol methyltransferase 1A)
- TNFSF10 (TNF superfamily member 10)
- TPD52L1 (TPD52 like 1)
- TRIM16 (tripartite motif containing 16)
- TRIM22 (tripartite motif containing 22)
- TRIM29 (tripartite motif containing 29)
- TSC22D3 (TSC22 domain family member 3)
- VAMP8 (vesicle associated membrane protein 8)
- VAT1 (vesicle amine transport 1)
- VAV3 (vav guanine nucleotide exchange factor 3)
- VTCN1 (V-set domain containing T cell activation inhibitor 1)
- WDR45 (WD repeat domain 45)
- WFDC2 (WAP four-disulfide core domain 2)
- YPEL5 (yippee like 5)
- ZNF652 (zinc finger protein 652)

Down-regulated or lower (184):
NDC80 MCM4 SMC2 NUP85 NEK2 CHEK2 ANPEP KIF14 AURKA DBF4 MELK MCM2 PHLDA1 KPNA2 CCND1 RANBP1 CENPU PRIM1 USP1 DLGAP5 EIF4EBP1 PCLAF SMTN TK1 ASPM
CDKN2C H2AX PRC1 LIG1 BIRC5 POLE2 CENPF ASF1B LMNB1 CDK1 RAD51 SMC4 YKT6 MIS18A ECI2 MCM5 PCNA RACGAP1 IFRD2 MSH2 LBR TYMS TROAP DEPDC1 TRIP13
CENPN ANP32E ABCE1 CDC25A TMEM97 TPX2 CKS1B CDC20 UPP1 MCM3 TTK KIF11 DCK UBE2S FEN1 RFC3 CTNNAL1 CCNB2 TMEM158 LMNB2 ITGB5 KIF15 TACC3 DONSON SPRY2
NEIL3 ENC1 FOSL1 DTL CDCA3 WSB2 AKAP12 CDC6 CCNA2 PDLIM3 NUSAP1 FOXM1 CDCA4 TUBG1 DUSP6 MAP4K4 BUB1 MTHFD1 PHLDA2 EPB41L2 GINS1 EGR3 PRSS2 MCM7 GINS2
STMN1 PLK4 RRM1 MCM6 TUBB4B NETO2 CDKN3 NCAPG2 PRSS3 HMGB1 DUSP4 BRCA1 IER3 H4C3 MYBL2 APOBEC3B MKI67 VRK1 SHCBP1 COTL1 NAV3 KIF18B FANCI PLK1 FANCG
HMGA2 EXO1 NT5E RFC2 HJURP DTYMK KIF4A PHGDH PTTG1 ZWINT ESPL1 SPRY4 MAD2L1 SERPINE2 CDC45 RFC4 MAGEB2 HMMR TUBB6 PBK SATB2 HMGB2 H2AZ1 CCNB1 CDCA8
TUBB3 NCAPG PSAT1 CKS2 UBE2C SPHK1 TMPO THBS1 SNRPB PARP2 SFRP1 CEP55 RRM2 ATAD2 ECT2 RNASEH2A RAD51AP1 PLAT FSCN1 SPDL1 TOP2A MYBPC1 CCNF MCM10 TUBB
KIF20A NCAPH RFC5 CSE1L LRRC59 DNAJC9 SPC25 GTSE1 CENPA
